Set: GSE74251 2 V 3 DECITABINE HUMAN (part 2 of 2)
Species: Homo sapiens
Database: Enrichr library RummaGEO DrugPerturbations 2025
Study: GSE74251
Set type: genes differentially expressed after treatment with a drug or compound
Resource: https://rummageo.com/

Up-regulated or higher, continued:
VARS2, ARHGAP4, RTCA, SIRAL2, PPP2R1B, PPARGC1B, TUBB4B, APOBEC3G

Down-regulated or lower (1712):
ZNF396, PTBP3, PDK4, CDC50B, GDI2, ZNF850, RAB32, SOX2, ALOX15, ZNF585B, FAM199X, NT5C, PYCARD, ZNF761, KBTBD4, RBM24, ICA1, SH3BGRL, RHOB, SLC25A43, DHRS12, HMGB1, TCEAL6, PNRC1, CPT1A,
NINJ1, EIF3E, PPP1R7, YPEL5, RNF130, FAM91A1, DMRTA1, MCL1, DPY19L3, SOX12, IKZF2, CERS4, SEC11A, PXMP2, KAT8, ENTPD5, LRBA, CIBAR1, HELZ, LNX1, SCAND3, RTL8B, STOM, PTRHD1, MTR,
UBL4A, TOB1, TMEM178B, SLC43A2, ARMCX1, RNF181, MEIS3, CDC42SE1, MMP16, CDYL2, MAPKAP1, INHBA, ACOT4, POF1B, SEPHS1, TBX2, BMPR1B, ANXA9, MAVS, FKBP8, ZNF251, CEP15, RFTN1, OLFM1, DNPEP,
ARFGEF3, LUZP2, EEIG1, MAGED2, ZNF623, HIPK1, GPHRA, MLH1, SOX3, SPICE1, NBEA, PSCA, SFXN2, ERBIN, TET1, CDH18, CACNG4, ACOT2, MICB, DENND5A, SGSM2, RPS9, FRMD6, SKIL, KYNU,
HLA-DRB1, TPM4, MGMT, VPS28, VHL, NRAS, MOCS1, DEGS2, COL5A1, CALML5, KAT6B, CORO1B, OSR2, PACSIN1, SNRPE, TCEAL1, ZNF606, ATP5MJ, KCTD3, SLC14A1, ACLY, FOXO3, CTNND1, ZNF732, RPL32,
EEF2, USP8, TP53, SLC25A5, PDLIM1, RNF113A, TJP3, AP3S2, BRIP1, SRGAP2C, ZNF525, AMDHD2, PSEN1, ALDH3B2, RBMX, EFNA1, RPL15, SET, HBP1, C1QTNF6, MRFAP1, PAGR1, BAZ2B, ZNF564, MLLT3,
TSEN54, RPS18, ZNF397, GPR160, SDC4, RNF168, DOP1B, ANKRD28, RIMS4, PSD3, PLEKHB1, BOD1, LY6E, ATAD2B, MAF1, ZNF772, GPC6, CTNNBL1, SGMS1, PRICKLE2, FBXO32, ATP8B2, C6orf141, JUN, STARD13,
RHPN1, PCDHGB1, TACSTD2, DKK1, CREB3L4, ZNF816, MAGED4, CTNNA3, IL1R1, FANCI, RAB25, LSM3, NDUFB11, INPP4B, SEMA4A, PICALM, HILPDA, FOXP1, PGCKA1, ARRDC1, CGN, A4GALT, PCDH10, FZR1, POLR3C,
CABLES1, ZNF793, ZNF737, TEAD2, RNF144B, PSMD6, LDB2, CXXC5, SARS1, CCDC125, ZNF254, PSD4, GNAQ, CLTC, DUSP16, MAOA, COL4A5, F8A1, DGKH, RPS6KA6, CALM1, MSRB2, PDZK1, XIAP, AMIGO2,
NPEPL1, B3GALNT1, DCAF7, HLA-DQB2, EPB41L5, RPS2, AGR2, PSMD4, HSPB1, L1CAM, MORF4L1, SYNJ2BP-COX16, POLR2K, RAB27B, PDZRN3, COQ4, ZNF572, UPK3B, MYOF, RTL8A, TMEM97, BZW1, TRIM28, GTF2IRD2B, DNASE1L1,
HADHA, RRAS2, RPS15A, H2AC19, BATF, TPTE, KLHDC3, PRSS8, LARP6, RPL28, TPD52L1, PDZD4, ATRNL1, FERMT2, DYNC2I2, CASKIN2, PHF2, H2BC13, SETDB1, COL18A1, ZNF350, RECQL5, H2BC18, CTAGE8, MACF1,
ARHGAP35, QKI, NHP2, PEX2, CCDC85A, MXD4, RIMKLB, CD24, SLC19A2, ABAT, SNAPIN, CGNL1, RAMP1, KCNJ3, SLC35B2, SMYD3, INHBB, CENPB, H2AC25, OST4, ACAA2, RPS27A, PGR, SHISA9, EMD,
EPM2AIP1, SASH1, PKIG, HTRA1, PAWR, STAP2, PROSER2, ZNF595, TRPC1, PCDH1, PRUNE1, APPBP2, TMSB4X, AKR1C3, MTFR1, P2RX4, PSMC5, COBLL1, ALDH6A1, CLDN3, ST8SIA4, H6PD, ZNF736, SLC22A17, ST3GAL4,
LAPTM4B, ZNF813, FBP1, SMIM22, DAAM1, ZMYM2, PDCL3, PNRC2, CD63, MALRD1, COX7A2L, RBMS1, MAGEH1, NT5C2, PPM1A, NOTCH3, MYL6, CCDC122, PHF20L1, ADGRG6, SEMA3D, CORO7-PAM16, KLF7, PRKACB, HMGN1,
XYLT2, FRYL, ATRX, ACKR3, NR5A2, RMND1, HS6ST3, SP3, UPK1A, TMEM185A, SLC1A2, FAM120AOS, SCD, ERGIC3, TMEM184A, ZNF652, GID8, TET2, SPTSSB, WWOX, BTN3A3, ST8SIA6, BNIPL, PPM1G, RBM8A,
CPLANE1, ING5, FUNDC2, GET1, PHACTR2, PPM1D, ZMYND8, PPP1R16A, SOCS2, FUT8, TP53I11, RAB4A, HLF, ZNF112, CNNM1, CMC4, HCAR1, HTR2C, HID1, SYT10, MYL12B, BIRC6, WWP1, SLC50A1, CYP4F11,
AMZ2, DLC1, SLX1A, TRIM45, SERTAD3, PBX1, EHMT1, H2BC9, ZNF217, EYA2, PUDP, SKA2, NR2F2, TAPBP, ZNF28, TLE1, SACK1B, RHPN2, RUNDC3B, CERS2, RALGAPA2, N4BP3, JPT2, FGF12, ENPP1,
LRP12, RBM4, MED13, FTSJ3, MINDY1, RPL7, ADCY5, NRSN2, ERMARD, GPR158, OSMR, EMB, RABIF, RPL11, C5AR2, MYL12A, SHROOM2, S100P, GTF3C1, COPS9, H2BC21, NPIPB15, SPAG7, RAB9B, CA2,
ZNF808, NINL, MSMB, SLC66A3, TMEM154, SPOP, MUC16, ENTREP1, SYTL2, NSMCE1, ZNF346, AOX1, SIX1, SLC9A2, SLC2A4RG, ATP1B1, CXCL12, GREB1, CRABP2, TMEM187, PTPN18, NCOA3, DDX5, TSPYL5, MARCHF6,
PRKCE, LAPTM4A, HMG20B, SEPHS2, ATP6V1C1, DTNA, SIDT1, SCAF11, ZNF492, H2AC21, PKN2, SLC35C1, ZNF573, RPS23, CCDC47, RSBN1, KDM5B, NECTIN2, ZNF704, C8orf33, VIPAS39, C1orf21, MTERF4, SCAF8, PITPNC1,
NUMA1, CSDE1, FGD3, TRMT2B, SLITRK6, BICDL2, BOLA1, AQP3, RIPPLY3, SLC7A2, SH3BP5, PJA2, DAZAP2, SURF1, TFF1, DTWD2, COPG2, TMBIM6, TRIQK, MAPDA, GAN, ISG15, DMXL1, SNX5, B3GNT3,
IDI1, CLMN, SIKE1, CHPT1, ZNF239, CAPN9, FLVCR2, SALL2, DPM1, LLGL2, GUCY1A1, FRS2, EPS15, C12orf57, AGBL1, RET, RMND5B, PIERCE1, TCEA2, ALCAM, ANK3, RPS14, BBOF1, RNF223, RAPGEFL1,
HEATR6, PLCG1, LMNB1, TRIM33, BRCA1, ERH, ZNF420, SKIC8, MACROH2A2, MATK, TPM1, RDX, NPM1, CRIP2, FLNB, CIB1, MYLIP, SLC4A10, DHX40, PBLD, AKT1, PPP4R3B, H2AJ, LSM14B, COX5B,
POGZ, PXDN, TBCA, THBS1, PDE8A, PABPC1, MGST1, IRX2, CTSL, TATDN1, RASSF8, BCAS2, RNF213, HDGFL3, BRK1, ZNRF1, ZNF605, SQLE, GALK1, ANOS1, TPT1, TUG1, TRAPPC6A, ABHD2, HAUS4,
CCDC170, FOXA1, RFX5, ZNF91, NIPSNAP1, PCDH9, SSH3, PKP1, HHEX, LIN7A, GSTM3, ATP5MC2, SHISA2, TFF3, ZNF160, RNF24, RPL13A, H2BC4, TTC7B, BEND6, MSI1, UGCG, HSH2D, GPR37L1, FXYD3,
VPS45, TOM1L1, PDE8B, KCNK15, RPS27, BEX3, RASEF, ZFP3, KRCC1, CITED2, ZMYND11, JOSD2, GCA, DDX19B, SPNS1, TCFL5, UGDH, BARD1, PCLO, THEM6, CPNE3, NRIP1, BMF, CDKN1B, GALC,
USP32, GOLPH3L, SYNGR2, ERGIC1, PLEKHA6, NUP210L, SF3B1, GOLGB1, GOLGA8B, UGT2B15, SLC38A1, SERPINA3, METTL2A, H3C13, UBE2V2, ELAPOR1, TCEAL4, NRCAM, SPIN3, WASHC5, VTI1B, TMEM219, CA4, ZNF85, GALNT3,
MYRIP, RPL8, JUND, MID2, PFDN4, LGALS1, EFHC1, SMAP1, APH1A, RHOC, DNAAF9, PDS5B, ZNF675, DHCR7, GPATCH2, UCP2, BCAS3, DTX3, LAGE3, ENSA, CMYA5, ASCL1, RPS3, DNAJC22, FAM111B,
ATXN7, ZNF233, NBEAL1, PTK2, RB1CC1, CUTA, RPL30, ABCG1, ZNF467, LHX2, SYNCRIP, PLA2G10, SEMA3C, ZNF83, RAB3D, PCDHA11, TOP2B, CTPS2, IGFBP4, H3-7, MCRS1, LFNG, WASF3, SEMA3E, IRX5,
TC2N, DECR1, RAB17, EMC3, PLEKHF2, NPNT, HCFC1R1, MUCL1, SLC37A1, DBI, RNF32, TSEN34, ADAMTS17, RAD21, ZNF682, TBL1X, RPL39L, SMG8, ZDHHC12, CYRIB, NUDCD1, ALG8, PCDHGB5, ZNF529, KCNK5,
MISP, IGDCC3, ATP5F1E, STC2, MRPL13, LOC112694756, NUDT3, ESRP1, HOXC9, EIF2S3, ZNF891, AGR3, MANSC1, ZFP30, ZNF461, ZNF331, ST3GAL1, COLEC12, DHTKD1, MYO9A, FRAT2, RAD51C, UBR5, RHOQ, NEDD4,
NECAB1, RNF103-CHMP3, METAP2, CBX2, TBC1D9B, CA12, ZNF43, MAP10, FAM161B, PCDH17, KCMF1, MTX3, SACK1E, SSR4, DCAF11, MECP2, PLPPR2, CD276, C14orf132, DCPH1, SIN3A, CHLSN, AKAP1, VIRMA, PAPSS2,
SCCPDH, CAND1, SLC12A5, LCMT2, UACA, TDP1, PGM5, SEZ6L2, GPR68, PRLR, PPARG, PRRT3, RAD23B, NELFCD, CREBZF, ZNF567, SHTN1, TMBIM4, MMAB, ZIM3, BRWD1, ZNF66, TAC4, SERF2, RIDA,
CYB561, PALM, RGL2, ZIC4, HIF1A, GABARAP, PCBP3, ORAI3, ZNF33B, NPHP3, INTS2, ZNF627, SNX4, TAF11, TOMM20, RNF150, PCDHA12, ZNF730, RNASE7, TSC22D3, BPTF, EDF1, PABPC4L, TTC6, CCDC149,
RMDN1, UST, S100A9, EEF1D, MPV17, BNIP3, QPRT, RPS29, ZNF875, ABCC5, CFAP206, PIP4K2A, PPM1E, GRB14, NFIB, GAPVD1, EIF4B, SELENBP1, TXNIP, TLK2, SGCG, PLEKHM3, MIPOL1, SUPT4H1, CCSER1,
SLC35B1, PPM1K, RPLP0, EFHD1, PPP1R3D, GLRA3, RAI1, MRPS21, MGAT4A, SLC16A7, MAL2, EMC2, FAM110B, ABHD11, XBP1, ZNF845, GLO1, SIX4, UGP2, TMPRSS13, SAMD15, GRHL2, RPL21, UGT1A6, PPT1,
AFF3, H2AZ1, ATP5F1C, H1-5, COL12A1, TUBD1, EAPP, SYTL4, IGFBP2, IL17RC, MEPCE, DAB2, ZNF418, CLDN4, TMEM205, NRG3, GMPR2, RAB22A, H3-3B, SPOPL, ACOT1, NCAM2, GRN, DDIT4, RANBP17,
TAF9B, MUC1, MEIS1, TSPAN13, TACC1, HEXA, NCOA2, NSMCE2, NUCB2, SAYSD1, FMR1, TSTD1, EIF4A1, ZNF260, CMTR2, NELL2, VASH1, H2AC14, LEO1, ZNF687, BTG1, CBX1, ANKRD50, RAB30, ZFHX3,
ATP6V1A, RPRD1A, FAM3A, THRB, LAMP2, PRKCH, FIGN, TRAM1, ARL3, WIPI1, SLC2A10, OGFRL1, RXRA, SP8, TTC39A, STON2, TRPM4, NIPSNAP3A, RPS11, TUSC1, PDCD4, VCP, PCDHGC3, HNMT, NGRN,
PPP3CA, ANKEF1, ILDR1, GABBR2, TMSB15C, ARFGAP2, PUF60, DHCR24, APOD, VEZF1, KRT19, LRP10, CTNNA1, UPK3BL1, LOC102724560, ACSS3, C3orf70, RGS17, SLC25A21, ARSD, ZNF681, ZNF585A, SYDE2, RNF115, STC1,
ITPR2, PLEKHH2, KRT15, TSPAN31, TANC2, ARHGEF19, GDPD3, SPIRE1, ENO1, ZNF155, PYROXD2, CXCR4, CTNND2, TMEM213, POLE4, SLIT2, PPP1R3C, KRABD5, RPS10, PTPN1, GSC, CACNA1H, KLC4, PARD6B, RPL36AL,
RAMP3, TRPS1, PPP1R37, TBC1D9, HCN2, RTN4RL1, ZNF569, MYZAP, FNDC10, FAM171B, FUT9, ACTR2, LRATD2, CCDC83, NQO1, DNAH14, FZD6, SRGAP2B, HCK, MACROD2, DICER1, TMEM18, BCAM, GRB2, EMP2,
NOP53, ADRA2C, ZBED6, LXN, ELF3, SKIC3, YPEL2, ABCC3, H4C15, ZNF594, TEDC1, BACC1, C2orf15, TFAP2C, TTC14, TMEM64, ATP6V0E1, BPIFB1, KRT8, IRF2BPL, SLC6A14, SUMO2, PPP1R15B, SDK1, IDH3G,
OLFML3, OBSL1, RAB15, SFMBT2, THNSL2, GEMIN7, RAB1B, THAP4, ZNF566, TMC4, GNB2, THSD4, GPR143, ZNF571, MBOAT1, HDGF, AGK, GUK1, PPP2R2C, ABHD12, ARFGEF2, PRTG, HLA-DRB5, WBP1, DOCK1,
CHCHD5, ATP2A3, NEDD8, ARTN, S1PR3, TOGARAM1, VPS72, ZNF600, ZBTB42, CNKSR3, GNAS, RPL35A, GBE1, METRNL, NDUFC2, PRMT6, RPL10A, FREM2, PRR11, SLC39A1, GRINA, FZD8, NADSYN1, RAB11A, RBM3,
STAG2, SLC44A1, RNF19A, CRABP1, SLC27A6, EIF2A, GATA3, SLC2A12, CCN5, CISH, DDX6, EEF1A2, TMEM150C, NHERF1, PIK3R1, GSTZ1, NOTCH2NLB, APEX1, ZIC1, SLC25A1, RNASE3, RPS17, ZNF84, HEY2, IGF1R,
PCDHA13, TINF2, NDUFB9, MLPH, MB21D2, MOB1A, OPHN1, TOX4, DCLRE1B, ZNF429, ADAMTS19, SNRPB, RPS7, KCTD21, PRELID3B, PPP4C, SERP1, POLR1D, USP51, RPL23A, RPL39, MRPL10, CELSR2, ZNF141, HMCN1,
TCF25, MUSK, SH3GLB2, TMEM229B, ATP6AP1, PGRMC1, RAB33B, GRID2, SULF2, HNRNPF, WDR35, YPEL3, BRCC3, PBX3, ALG13, ADAM2, RPS8, ZNF765, ZNF613, NMD3, TLE3, C11orf52, ATP2C2, RNF114, ADGRV1,
VAV3, THOC2, PLOD2, PPDPF, TMEM14B, ESR1, ZNF496, HSCB, AKR1E2, ERBB3, BLVRB, WDR54, H3C7, IGSF1, PACS1, MAPT, RAP2C, ZDHHC22, OCLN, NHS, MZT2A, CYP1B1, ZBTB22, KCNJ8, HLTF,
PEX11A, ARNT2, SEMA4C, LMX1B, ZNF829, PKIB, LARP4B, PIK3R2, RPL38, C14orf93, PANK3, ST6GALNAC2, RPL4, EIF5AL1, ZFAND6, RBM12B, EYS, MAZ, SLC8A1, ALMS1, DEMA1, STK38, NEDD9, ANTXR1, RTF2,
ULK2, CEACAM6, AMOTL1, TYW2, TRIM24, GPAA1, PCSK1N, PTGER3, NME4, PPIC, MBTD1, DKK2, SLC25A24, ATRAID, ZNF879, ZNF33A, ZNF888, ZNF607, PYDC1, PAIP2B, MAP3K1, ELOF1, ARRDC3, RPL41, LYPLA1,
SPDEF, VPS13B, RPS3A, EEF1G, NUDT2, PKIA, TRIB3, ZNF250, STS, PIK3R3, SLC44A2, ZNF678, VAMP7, SLFN5, ZFP69, ANKRD26, ZNF268, LARGE1, ZNF790, PGK1, RTL8C, BASP1, INPPL1, NME2, TMPRSS4,
HMGN2, RPL37A, VPS52, PREX1, RPL36A, NLRP4, FGF13, S100A14, TPBG, ARV1, PRR15L, HENMT1, ZNF570, DCP2, HSPA1A, TBC1D5, FZD2, MREG, RPL14, CLIC3, KLK11, GPD1L, MARCKS, ARHGAP12, PPP1CA,
RUBCNL, ZNF383, ZNF718, AKAP9, H2BC5, CFH, CCNI, ZNF287, CHURC1, FAM174B, UNK, INSIG1, B4GALNT4, SH3YL1, ATOX1, IGBP1, UBE2E2, MRPL41, PTGER4, BAG3, IFT22, DPYD, RPS21, PTPRJ, HOMER2,
NRBP1, SRPK2, SREBF1, RORC, TM7SF2, PRRT1B, ELOVL2, RPLP1, DNAJC15, SIVA1, YBX2, DPY30, CALCR, RAMAC, ADIPOR1, DIRAS2, ATOSA, SVIL, SMIM26, CBX5, ZG16B, ARPC4-TTLL3, PRKAR1A, DSCAM, ZFP14,
TMED8, RPL18, RARG, TIAM1, B3GALT4, MAPK9, MAPK6, VAT1L, EIF3H, GNA14, DTYMK, MSH6, AP1M2, CAPN13, RNF139, PRPF6, GRM4, C17orf58, MYO5C, CDK6, NUCKS1, ZHX3, FUBP1, RARA, ZNF93,
ZNF611, ARHGAP29, STRADA, ARPP19, UQCRB, RPS6, CD47, ABCA5, TET3, RERG, PCK2, RAB31, STARD10, SSBP2, SIGIRR, PLPPR5, WWC2, ERMAP, CHD6, NR3C1, G3BP1, PTPRK, SYT7, LRATD1, C2orf68,
VMP1, ZC2HC1A, ATAD2, BCAS1, TRAFD1, CETN2, ITGB5, TPD52, ZNF706, MRPL9, UBE2Z, NIPBL, IGSF3, PRSS23, SUSD4, ZNF229, EEF1A1, IGFBP5, MAP3K3, PCSK6, PATZ1, GTF2H2C_2, GPR27, TMOD3, SDR42E1,
BRCA2, CLDN9, AREG, ADCY1, COX7C, CARD16, H1-3, KCNS3, SAMD11, ZSCAN18, POLD4, FAT4, DIPK2A, ELAPOR2, RPL31, IREB2, ZNF14, ZNF347, CELSR1, ZNF512B, NUDT12, EPHA6, RSRC1, ZYG11A, RPL37,
GNA13, NKAIN1, MED12L, CLEC3A, AP5S1, ZNF726, TRPM7, PMF1-BGLAP, DYNLT2B, RPL12, AMMECR1, ST3GAL5, SALL4, STMP1, PCLAF, EPB41L4A, CEP41, HNRNPH2, NONO, JUP, NEBL, EPHA7, CHFR, MPPED2, RPL35,
TNNT1, ZBTB4, TANK, ISOC1, VAMP8, YWHAZ, HDLBP, S100A13, EVL, SCUBE2, LPCAT1, EEIG2, PRPF38B, CAPZA1, SYTL5, AP1S1, HNRNPK, MB, LDLRAD4, COIL, RPL7A, SLC24A3, LDOC1, PIK3IP1, SPINT2,
PEDS1, ARHGEF35, BROX, ERBB4, PIEZO1, DSTN, DPY19L4, MYBL2, TMEM141, ZNF480, NDRG1, PHF3, ELK4, ADIPOR2, ZNF354C, ATXN7L3B, FILIP1L, ENY2, TMEM183A, THOC7, ARRDC4, CDIPT, CLDN7, ATP6V1G1, MORF4L2,
SLC24A1, RNF5, PLXDC2, TMPRSS2, ARB2A, EID1, NPY1R, RACK1, LMCD1, MPP7, TACO1, NDUFA10, SMARCD2, METTL9, SLX1B, SLC39A6, LRRFIP1, TUFT1, FIBP, COX16, ATP5ME, CSTA, ACSL3, FAM217B, OSGIN2,
PLCB4, ZNF710, RPS25, CAPZB, MYH10, UPK2, MAPK3, CDK14, KLHL13, LMBR1, ZNF138, HMGCS1, RPL18A, CTDSP1, TINCR, CHD3, IL13RA1, SCIN, RPS20, CLSTN2, ERP27, GGPS1, SIAH2, RAB39B, TMCC1,
AKR1C2, ANXA5, GLCCI1, RBSN, ARFGEF1, NRP1, AK7, SYCP2, OTUD7B, FAM234B, CHML, SULF1, SERPINA5, SPPL2A, MIA3, PPP1R13B, MARVELD2, ATRN, EFEMP1, CADM1, USP3, ATP9A, DYNLL2, SHANK2, KCTD20,
RIPK2, RAB5A, SOCS3, PTPRS, KBTBD7, SCRN1, SUPT20H, FLOT1, ELP2, NXNL2, SLITRK4, LONRF2, EML1, H2AC20, NSMCE4A, STAU2, ZNF669, FLYWCH2, GFRA1, MEX3B, ZNF75D, TAOK3, PIAS3, PI4KB, RPS6KB1,
ZNF724, FIS1, MAFB, MYB, D2HGDH, RLN2, PLCB1, TOP6BL, SMIM14, JARID2, MYEF2, RAB6C, GREB1L, ZBTB37, SIL1, NDUFB1, ZNF701, MDM4, OARD1, AP1G2, NAT8, DERL1, CHST10, RSL24D1, KRT18,
SEMA5A, DCDC2, KRT80, COX6C, AMZ1, LMBRD2, PCBP2, RPL22, FLRT3, TFPI, VAPB, TDRKH, EXO5, NSDHL, CNPPD1, EIF3C, CRY2, TMEM164, UBE2V1, IDH2, TRIM37, ATP8B1, HRNR, H2AC4, SUMF1,
SLC38A2, RNPEPL1, RPSA, ARAF, SEPTIN2, ZBTB10, MZT2B, ZNF235, PLEKHG2, TXNDC9, ARID2, ZHX1
